Set: CPC020 VCAP 6H-tofranil-10.0
Species: Homo sapiens
Database: Enrichr library LINCS L1000 Chem Pert
Set type: genes differentially expressed after treatment with a drug or compound
Resource: https://clue.io/

Up-regulated or higher (6):
- CBFA2T2 (CBFA2/RUNX1 partner transcriptional co-repressor 2)
- NOTCH1 (notch receptor 1)
- CLTA (clathrin light chain A)
- DSG2 (desmoglein 2)
- NAXD (NAD(P)HX dehydratase)
- TMCO1 (transmembrane and coiled-coil domains 1)
